# Securinine

Organism: Homo sapiens
Source: Enrichr library LINCS L1000 Chem Pert Consensus Sigs
Set type: genes differentially expressed after treatment with a drug or compound
Resource: https://maayanlab.cloud/sigcom-lincs/#/Download

Up-regulated or higher (241):
A2M, ABCC1, ABCC3, ACTB, ADA2, AHNAK2, AKR1B10, AKR1C1, AKR1C2, AKR1C3, ALB, ALDH1A1, ALDOA, ANKRD12, APOC1, ASCL1, ASNS, ATP11B, ATP9A, AUTS2, AZGP1, BCAT1, BEX3, BUB1B, C1QA,
C1QB, CABYR, CADM1, CALB1, CAPRIN1, CBS, CCDC86, CCL4, CCNA2, CCT4, CD14, CD163, CD53, CD59, CDC20, CEMIP, CHAC1, CHI3L1, CHN1, CHST1, CLEC2B, CLTC, COL1A2, COL3A1, COL6A2,
COL6A3, CORO1A, CPE, CTNND1, CTSZ, CUL1, CX3CR1, CXCL13, CXCL9, CYP27B1, DAD1, DIPK1A, DKC1, DLC1, DNAJA1, DPYD, EGLN3, EGR2, EIF1AY, EIF3B, EIF4G2, EIF5, ELAVL4, ELOVL5, ENO1,
ESRP1, FGG, FOSL1, FSCN1, FTH1, G6PD, GCLC, GCLM, GIMAP6, GLS, GPNMB, GPX2, GSE1, GZMB, HCLS1, HLA-DPA1, HLA-DQA1, HMOX1, HNRNPH1, HNRNPM, HPGDS, HSD17B12, HSP90AA1, HSPA8, HSPH1,
HTRA1, HUWE1, IARS2, IFRD2, IL13RA2, ILF2, INHBB, KDM5D, KIT, KPNA2, LAMB3, LAPTM4B, LARP1, LHFPL2, LMO3, LPAR6, LRP12, LRRC15, LUM, LY96, LYZ, MAGEA3, MAGEA6, MEST, MICAL2,
MMADHC, MMP10, MMP12, MRPL3, MRPS12, MRTO4, NAT10, NAV2, NAV3, NDNF, NDRG1, NEFH, NKX2-1, NRCAM, NRIP3, NRN1, NSG1, ODC1, PAEP, PARVB, PCSK2, PDGFC, PEG10, PELO, PFN2,
PGGHG, PIR, PLS3, PLXNA1, PMM2, POLR3E, PON3, POPDC3, POSTN, PRAME, PRMT1, PRMT3, PRMT5, PRPF19, PRPF8, PSRC1, PTHLH, PTPN7, PTPRZ1, PVALB, RAB38, RAB6B, RAD23B, RCAN2, REEP5,
RFTN1, RGCC, RGS3, RIMS3, RIOX2, RNASE1, RNF128, RRP15, RSL1D1, RSU1, SENP6, SF1, SFTPA2, SFTPB, SFTPC, SFTPD, SLC2A1, SLC2A5, SLC39A14, SLC3A2, SLC7A11, SLC7A5, SLC7A7, SLC7A8, SMAD1,
SNX11, SNX7, SPEN, SPP1, SQLE, SST, STAM, STAP1, STC2, STEAP3, STIP1, STX1A, SV2B, TCEAL2, TCP1, TDO2, THBS2, TIMP3, TLK2, TMX2, TNFRSF11B, TPM4, TRA2B, TREM1, TREM2,
TRIB3, TUBB3, TULP4, TXNRD1, UBE2K, UBE2S, UPP1, UTP18, VSIG4, WASL, WIF1, XCL1, YWHAH, ZFAND5, ZNF512B, ZNF589

Down-regulated or lower (243):
PODXL, TAP1, WEE1, SLC22A5, RARRES1, CFD, ISG15, PCLAF, WSB1, DDAH2, MATN2, EEF1A2, UCP2, CAMLG, TRIOBP, COL18A1, PDZK1IP1, HELLS, TOB1, PROM1, ITGB3BP, ZDHHC6, CDKN1C, ACSF2, TPPP3,
SLURP1, CHRDL1, HBB, TSNAX, DDX60, ALDH1A3, IRF7, TNFSF10, ARHGEF10, HMG20B, HIGD2A, CXCL14, PDLIM3, DACH1, IFI44L, MT1X, KLF4, TUBA1A, ADAM28, AOX1, MYL6B, ERBB2, ZNF185, PAPSS2, LGALS3,
AMDHD2, IGFBP2, IFIT1, RPS6KA1, ISYNA1, TSPAN13, TSC22D1, SORBS1, HSDL2, APOD, GALNT12, MAOB, CD36, SCGB1D2, UBE2A, CYBA, ARL3, LYN, CLDN3, CFB, TENT5A, ECI2, TJP3, PLSCR4, SAT1,
C7, CLDN8, CCNG1, SLC1A1, ZDHHC11, CRIP2, KRT8, IFI44, RHOB, TCTA, NUP210, FHL1, AQP3, GPD1L, MGP, PSCA, GNG12, TM7SF2, ADH1B, RGL2, DDIT4, SFRP1, PRPF4, OAS3, ADCY9,
SPINK2, S100P, TFPI, NPDC1, PRKACB, MYB, LY6E, CTBP2, CD9, PIK3C2B, IL13RA1, KANK1, IDH2, COX5B, TRIM38, TSPAN6, METRN, SCGB2A1, AREG, CRABP2, SLC25A37, CYFIP2, HSPB8, RSAD2, BLNK,
MICB, NAT1, ITM2C, PHF11, TCIM, CARMIL1, CETN2, IFITM1, ACSL5, CYBRD1, DAXX, MT1H, YPEL1, ITIH5, RRAD, CXCL12, FBLN5, SLC2A10, TNIP1, PTEN, PFKFB3, DES, PSMB9, CRIP1, TCAP,
MX1, MT1E, IFI27, TCN1, TST, SLC38A1, CLU, GDF15, LMO2, TMT1A, SLC27A2, SLC24A3, AKAP7, SCAND1, SCUBE2, MEIS1, GAS1, ANXA3, SLC44A4, PDE4B, GABRP, NDRG2, ARID4A, ADGRG6, VAMP1,
KBTBD11, MSLN, OAS1, HERC5, RBM47, PRKAR2B, SH3YL1, DUSP3, BASP1, RBM34, OGG1, HOXC6, IL7R, FABP4, CCN2, TSPAN1, NR2F2, TNFRSF10B, TAF1D, OSBPL8, TFF1, CLK4, TPM2, ZBTB18, PSIP1,
NPY1R, RAB29, TNNI2, FRAT1, DLD, SLC16A6, RPS6KA5, SLC26A2, BANK1, TSPAN3, FGF13, PILRB, CIB1, PDGFRL, IFI6, IFIT3, XPNPEP1, TNNT1, WASHC4, FBXL12, CXADR, DDB2, CALML4, BBOX1, ADD3,
PDK4, SCGB2A2, ANKRD6, IRS2, CCN1, TCTN1, SEMA6A, PLAAT4, CDKN1B, RAMP1, OLFM4, YPEL5, SLC30A1, DDT, GREM1, LY75, RPIA, CES3
